Organism: Rattus norvegicus
Source: Enrichr library DrugMatrix
Set type: genes differentially expressed in rat or human cells and tissues after a compound
Resource: https://ntp.niehs.nih.gov/drugmatrix/

Up-regulated or higher (300):
Abcf2, Acly, Acsl4, Acss2, Acta1, Acta2, Adh1c, Akr1a1, Alb, Aldoc, Anpep, Anxa5, Ap1ar, Ap2m1, Ap3m1, Apoa5, Apoc1, Araf, Arfrp1, Arl2bp, Arl8b, Asah1, Asns, Atf3, Atp1b1,
Atp5mc2, Atp5po, Atp6ap2, Atp6v0b, Atp6v1a, Atp6v1c1, Atp6v1f, Azgp1, Bax, Bri3, Bzw1, C17h6orf62-ps1, C1qbp, Ca3, Cad, Canx, Casp4, Casp7, Cavin3, Ccdc47, Ccng1, Cd63, Cdc42, Cdkn1a, Ces1c,
Cisd3, Clcc1, Clns1a, Cltc, Clu, Cnppd1, Commd6, Commd8, Coprs, Cops4, Cox18, Cox5a, Cr1l, Cstb, Ctsf, Cyb5a, Cyb5b, Cycs, Cyp1a1, Cyp2c11, Cyp2c6, Cyp3a23-3a1, Cyp51, Dennd5a, Dgat2,
Dnajb9, Dnajc3, Dnase2b, Dohh, Dot1l, Dpm2, Dpp7, Dsp, Dstn, Dus1l, Ebp, Eif2s1, Eif2s2, Eif4ebp1, Eif4g2, Eif5, Emc3, Epcam, Fabp1, Fads1, Fads3, Fam111a, Fasn, Fetub, Fkbp1a,
Flna, Fth1, Gadd45a, Gars1, Gc, Gdi2, Glmp, Gnai3, Golga7, Gpnmb, Grn, Gsta2, Gstp1, Gtpbp2, Hadhb, Hbp1, Hbs1l, Herpud1, Hip1r, Hmga2, Hmgcr, Hmgcs1, Hnrnpf, Hp, Hprt1,
Hsd3b7, Hspa8, Hspb8, Idi1, Ifrd1, Ints14, Itih3, Jtb, Jup, Kcna2, Klc1, Lamtor1, Lars1, Lcn2, Ldha, Ldlr, Lgals3, Litaf, Lmbrd1, LOC100912041, Lypla2, Maml3, Manba, Manf, Map2k1,
Map2k5, Mapk6, Mat2b, Med10, Mesd, Mgat4b, Mgst1, Minpp1, Mogs, Mrpl17, Mrpl9, Mrps18b, Msmo1, Mvd, Myadm, Ndel1, Ndrg1, Nit1, Nomo1, Nop53, Npc2, Npm1, Nr0b2, Nsdhl, Ntmt1,
Nupr1, Odc1, Oser1, Osgin1, Ostf1, P4hb, Pdia4, Pdlim5, Pdrg1, Pecr, Pelo, Pgam1, Pgap6, Pgrmc1, Phb2, Phlda3, Pias2, Plat, Pmm2, Pmvk, Pnrc2, Pon1, Ppp1ca, Ppp1cb, Ppp1r15a,
Ppp2ca, Ppp2r1b, Prcp, Prdx1, Psat1, Psma1, Psma2, Psma6, Psmd2, Psme3, Psmg1, Ptpn11, Pttg1ip, Puf60, Pvr, Rab11fip5, Rab5a, Rack1, Retsat, RGD1565157, Rheb, Rhoa, Rnh1, Rnps1, Rpl10,
Rpl10a, Rpl29, Rps10, Rps20, Rps3a, Rps5, Rps6, Rps8, Rraga, Rrp7a, Rsad2, Sae1, Sars1, Sc5d, Sec11c, Sec22b, Secisbp2l, Serp1, Serpina3m, Sertad1, Sigmar1, Skap2, Slc17a5, Slc25a3, Slc3a2,
Slc7a9, Smad4, Smad5, Smim7, Snx5, Spcs3, Spns1, Stbd1, Stmn1, Sub1, Sult1e1, Tagln, Tap1, Tars1, Tceal9, Tecpr1, Thada, Timcc, Tmbim6, Tmem147, Tmem222, Tmem254, Tmem256, Tmem97, Tnfrsf12a,
Tpp1, Tprg1l, Trnt1, Tsx, Tuba1b, Tubb5, Txndc12, Txnl4b, Uap1l1, Ube2g2, Ube2j1, Ubqln1, Ugt2b15, Uso1, Vdac2, Vps25, Washc5, Xpo1, Yae1, Yars1, Ybx3, Yipf5, Ywhag, Zdhhc16, Zfp36l1

Down-regulated or lower (300):
A2m, Acaa2, Acadl, Acadvl, Adtrp, Afg3l2, Auh, Agrn, Ahcy, Aifm1, Akr1d1, Akr7a3, Akt1, Alcam, Aldh3a2, Ang, Ankrd13c, Aox1, Apoa1, Apoa2, Apoe, Asgr1, Atp5f1a, Atp5f1c, Atp5mc1,
Atp5mc3, Avpr1a, B3galnt1, Baat, Babam2, Bcap31, Bkgd, Bmp1, Bsg, Btg2, C13h1orf115, C18h18orf32, C2, C4bpb, Calm3, Cav1, Ccl2, Ccni, Ccz1, Cdh1, Cdh17, Cdo1, Cdv3l1, Cfl1, Chmp5,
Cideb, Cldn3, Cmbl, Cnp, Comtd1, Cops9, Cox7b, Cp, Cpb2, Cpne3, Creg1, Cryab, Ctsl, Cxcl1, Cxcl11, Cxcl16, Cxcl9, Cxxc5, Cyp2c22, Cyp2e1, Decr1, Depp1, Dhrs3, Diaph1, Dlc1,
Dnaja2, Dnpep, Dram2, Dusp3, Dync1i2, Dynll1, Dynlt3, Ebpl, Echdc2, Eef1b2, Eif4e2, Emc2, Enpp3, Ephx1, Esd, Etfb, Fabp7, Fbxl5, Fgb, Fkbp11, Ftcd, Furin, G0s2, Gamt, Gbe1,
Gclc, Gclm, Gda, Glod5, Glul, Glyatl2, Gnpnat1, Gpm6a, Gpx2, Gstm1, Gstt3, Gtf2h5, Haao, Hacd2, Havcr1, Hdhd5, Hmgn1, Hmgn3, Hnrnpk, Hnrnpm, Hsd17b6, HSD3B, Hspe1, Immt, Kank1,
Kgd4, Khk, Pnp, Lamtor2, Larp4b, Lcat, Ldhal1, LOC100125365, LOC100910973, LOC120101643, LOC685548, Lsr, Lurap1l, Mal2, Man2a1, Memo1, Micos10, Mif, Mpnd, Mpp1, Mrfap1, Mrpl43, Mrps12, Mrps33, Mrps35,
Mst1, Mtarc2, Naxe, Ndufa3, Ndufa5, Ndufb10, Ndufs7, Ninj1, Nipsnap3a, Nlgn2, Nme2, Nme3, Nqo1, Nrep, Orm1, Pacc1, Pah, Park7, Pawr, Pcbp1, Pdlim1, Perp, Pigr, Pip4p2, Pkdcc,
Pkp2, Plbd2, Pnrc1, Polr2f, Pon2, Popdc2, Ppfibp1, Prph, Prr13, Psma4, Psmb10, Psmc1, Psme1, Psme2, Ptcd3, Ptgr1, Pyroxd2, Rab5if, Ran, Rarres2, Rbis, Rbp1, Reln, Rhoc, Rida,
Rnase4, Rnf128, Rnf130, Rnls, Rpl12, Rpl23, Rpl39, Rpl6, Rps11, Rps15, Rps19, Rpsa, Rras2, Rrbp1, Rtl8a, Rufy1, S100a13, S100a16, Sdf4, Selenbp1, Selenof, Selenop, Serpina10, Serpina3c, Serpina3n,
Serpinb9, Serping1, Sfpq, Sh3bgr, Shfl, Skic8, Slc22a1, Slc22a18, Slc40a1, Slc4a4, Slu7, Snrpel1, Snw1, Snx3, Sod1, Sod2, Son, Sorbs2, Spp2, Sptbn1, Sqor, Src, Srd5a1, Srsf11, St3gal6,
Stap2, Stat3, Stmp1, Sult1a1, Tagln2, Taldo1, Tardbp, Tcea3, Tcp1, Tes, Tgm2, Tln1, Tm4sf4, Tmed9, Tmem14c, Tmem176a, Tmem205, Tmem223, Tnfaip1, Tram1, Trappc1, Trappc13, Trim28, Tsc22d4, Tsen34,
Tspan3, Tst, Ttn, Txn1, Ube2r2, Ubl3, Ubr7, Ugdh, Ugp2, UGT1A6, Uqcrh, Urah, Urod, Usp5, Vdac3, Vegfa, Vmp1, Wbp2, Wdr1, Wfdc2, Wsb2, Yipf1, Zc3h15-ps3, Zfand6, Zfp638

Set: Sertraline-23 uM in DMSO-Rat-Primary rat hepatocytes-0.67d
